# AGL

Organism: Homo sapiens
Source: CM4AI KOLF21J CRISPRi Gene Perturbation Atlas, Harmonizome

Up-regulated genes (269):
ITGB7, EGFLAM, LAPTM5, ADAMTS6, ATR, GBP2, PFN4, CYP2C19, RIT2, GPR160, NUDCD1, LSM3, LEP, TM4SF19, PSTK, SLC6A12, HCRT, AVEN, SIAH1, CCDC163, ITPKA, BEAN1, MVB12A, CFAP99, RIN1,
TMEM150B, SLC30A4, TAS2R19, EMCN, FNIP2, STYXL1, ELMO1, MESP1, CFAP107, POU3F2, CCDC13, F3, FPGT, RAP1GAP, GGT5, SNAI2, RS1, ADAD1, NUDT18, TYR, ZNF556, SLC4A9, PLG, ADGRA1, C17orf75,
POU2AF1, FBXO43, UBE3C, AMMECR1, ATP5F1D, PRDM10, CFAP97D2, RAET1G, PTPRC, UGT1A8, FBXO40, S100G, FAM162A, FAIM2, C9orf152, SMARCD1, TM4SF20, OCSTAMP, SLC12A2, MAGIX, BAIAP3, GNAT2, CTSS, LGSN, GPHN,
SLC28A3, RNF4, PRELP, GALP, CXCL2, GUCY2D, GABRD, TBC1D28, DNAAF1, SDR42E2, PECR, PAPOLB, IL1R1, CIMIP5, AP4E1, GUCY1B1, ASTL, HTR3E, CLCNKA, JAML, TRIM28, NLRC3, DIO3, BEND2, DEFB108B,
USHBP1, NOTCH2NLR, HMGCS2, CAMK2B, CD7, APOBEC3H, GNG8, ULBP3, BNC1, CYS1, FETUB, TNFRSF6B, PKDREJ, ZCCHC12, CPA1, SKOR2, CLEC4D, ZBTB42, STAMBPL1, HMGB4, IGSF1, TTC34, TUBB8, MC5R, MPI,
TMPRSS3, GDF6, C1orf232, BRAF, AKAP3, ZIC1, LGALS7B, GRHL1, TNR, RTRAF, AMPD1, GPR62, PCDHAC2, PF4V1, HSPB6, DPEP2NB, LCNL1, SPMIP7, CELSR1, CSRP3, DNAI2, PDE7B, GSC, GALNTL5, PTGER2,
TMPRSS11F, GRAP2, BOLA2, IFI16, EFCAB6, SYNE2, SAMD15, SCNN1B, CLEC1B, C11orf86, TMEM217, SMU1, TTC38, TRPV5, TEX35, SHC3, TOPORS, EXOSC8, CCDC9B, CD226, OR52P1, CHMP4A, ACVRL1, IDI2, GDNF,
CDK19, KANSL2, LHFPL7, RGPD4, TEKT5, APOA5, SIGLEC15, ERLN, GALR3, CC2D2A, ABCA9, GJC2, TMEM213, PRDM9, GPRC6A, HES3, CLCA1, GSG1, EYA4, NTRK2, LRRC8B, GC, RPA4, IL23R, CLIP4,
NKX3-1, GPNMB, LRRC17, FCGR2A, RIPK3, TBXA2R, CLEC20A, PRSS36, ASB10, RDH16, EBLN1, PRSS21, LRRC24, CEBPE, ALLC, PCDHB7, SIGLEC1, BCO1, CCNO, C3, ITGA8, SLC3A2, CNTLN, DRC5, AGXT2,
NTPCR, MEIKIN, MPP4, TMIGD3, IGIP, SLC12A3, EPGN, PGA5, DDX53, ERAS, CCDC195, LDLRAD2, CLEC4E, HUS1B, CLEC3A, COMP, PALM, MSMB, GJA5, ARF6, VTCN1, MPPE1, RBM24, SLC6A9, SRRM4,
GPR21, COL4A6, LY6G6F, SLC22A7, CIMIP7, CHIT1, SCAF4, APOA1, TBXT, PRSS50, GNAT3, SERPINA5, CCDC197, OPRL1, FGF21, AOC3, MUC20, PAX5, NCKAP5
